LJP006 PC3 24H-GSK-2126458-0.37
Homo sapiens, Enrichr library LINCS L1000 Chem Pert

Set type: genes differentially expressed after treatment with a drug or compound
Resource: https://clue.io/

Up-regulated or higher (176):
PNRC1, EDN3, LRP5, KRT19, NT5E, PLEKHA5, ABCC3, OLFM4, CCDC92, ZNF83, ST6GALNAC2, EFNA1, LETMD1, MAOA, APOD, CDH17, TNFRSF21, TXNIP, ANKRA2, H2BC5, MTUS1, MGLL, ATP9A, TPP1, SPATA20,
FOLR1, IGBP1, GULP1, FOXO4, DYNLT3, MET, SNCA, GOLGA8H, ARID5B, ERBB3, NOP53, STON1, MYL9, SH3YL1, BAZ2B, TFF1, CD9, KRT18, NEAT1, CDKN1C, IRS1, ITGB5, COL9A2, CCN2, MAP7,
KRT23, GALC, IFI6, CD55, BHLHE41, HSD17B11, SAT1, GSN, ANXA4, PPL, PERP, JUP, TMEM59, NET1, IFI27, LEPROT, TM4SF20, SNHG32, ANK3, PLCB1, S100P, HLA-E, HOXA5, DST, GPX3,
KLHL24, LAMA3, SLC1A1, MYO6, PROM1, TSC22D1, TM4SF1, HLA-DPA1, PRSS23, HBP1, AQP3, TNS3, SECISBP2L, ERBB2, LGALS8, ETV1, ANXA1, TRIM2, CEACAM6, LXN, CHN2, TPCN1, BCAM, RARRES1, TAX1BP1,
KRT8, LMBRD1, RBM47, LGALS4, PTGS2, FEZ2, AGR2, CDK19, SH3BGRL, PBXIP1, DEPTOR, SLC25A6, SELENOP, ADAM28, PIK3IP1, NOTCH2NLA, HPGD, ITPRID2, BASP1, KCNN4, NUDCD3, CTSA, QPCT, ALDH5A1, RTN2,
PAN2, FUCA1, PDLIM5, SMPDL3A, CDIPT, CDKN1B, H2AC6, CTSH, ADGRG6, CALCOCO1, GCC2, DDR1, N4BP2L2, LAMB2, POLD4, MBNL2, ITIH5, PTCH1, MVP, PDGFC, DOCK9, SGK1, LGALS3, TSPAN8, LY75,
COL18A1, P4HTM, PHKA1, RND3, PLSCR4, GLS, TIPARP, RBKS, DUSP4, IDS, ANKRD36B, CBLB, CCNG2, PDK4, CCDC28A, IFITM1, IRS2, SLC38A2, IGFBP7, AHR, CST1, CSGALNACT1, TFPI, AMIGO2, OGT,
H2BC21

Down-regulated or lower (120):
IDH2, ORC6, YWHAH, GINS3, NXT1, MTHFD2, HAT1, ODC1, PPID, DTL, CYB5A, MELK, POLR3K, TIMELESS, MCM2, INSIG1, SRSF7, DUSP2, AURKB, MYBL2, RPA3, PBK, S100A9, RANBP1, RFC4,
FANCI, TFRC, CSRP2, HIGD1A, CDC7, TUBB2A, GPI, CYCS, PARP1, NOP56, GBP1, RRS1, UCHL5, HSPA14, TK1, GINS2, BNIP3, PAICS, FASN, MLLT11, SRSF2, STK10, SRM, TIPIN, SDF2L1,
CACYBP, DDIT4, PRIM1, FAH, BRCA1, NOLC1, EXO1, NOP16, PSMC3IP, CENPU, MCM3, DCTPP1, TFDP1, SFN, PSMG1, MCM6, MCM5, C1QBP, S100A8, ADM, LIG1, STRA13, MCM10, CTPS1, CEP15,
POLE3, RAB4A, SNAI2, HNRNPAB, SUV39H1, LMNB2, EIF5A, GINS1, POLE2, RAD51, SNRPA1, CDC6, TUBG1, DSCC1, CDC45, MCM7, SCARB1, TRIP13, DONSON, ELOVL6, GLIPR1, FADS1, PCNA, SPP1, ATAD2,
JMJD6, RFC3, EBP, CDC25A, H2AZ1, CA2, CCNA2, VRK1, RRM2, TYMS, CHEK1, FEN1, UCHL1, SNRNP25, RFC2, MCM4, GGCT, MRTO4, HILPDA, NME1
